Gene list: CRCGN015_MCF10A_48H:I18
Species: Homo sapiens
Database: Harmonizome dataset Carcinogenome Chemical Perturbation Carcinogenicity Signatures
Description: hc yellow 4 11.09 um perturbation at 48 h in MCF10A (Carcinogenome)
Set type: small molecule perturbation
Association: gene-small molecule perturbation associations by differential expression of gene following small molecule perturbation
Measurement: gene expression by L1000 assay

Increased expression (10):
RELB, CCDC92, PPARG, CLPX, PECR, PHC2, SPOCK2, BCL3, NFKB1, AGL

Decreased expression (7):
CSRP2, SORBS3, S100A8, UTP14A, KIT, VIM, FASTKD5
